# CPC012 HA1E 6H-BRD-K00486725-10.0

Organism: Homo sapiens
Source: Enrichr library LINCS L1000 Chem Pert
Set type: genes differentially expressed after treatment with a drug or compound
Resource: https://clue.io/

Up-regulated or higher (76):
- ERLIN1 (ER lipid raft associated 1)
- SLC27A3 (solute carrier family 27 member 3)
- SNCA (synuclein alpha)
- HTR3A (5-hydroxytryptamine receptor 3A)
- GYG2 (glycogenin 2)
- CFH (complement factor H)
- ATP11B (ATPase phospholipid transporting 11B (putative))
- BCL10 (BCL10 immune signaling adaptor)
- GRID2 (glutamate ionotropic receptor delta type subunit 2)
- AKR1C2 (aldo-keto reductase family 1 member C2)
- SHB (SH2 domain containing adaptor protein B)
- CYP2J2 (cytochrome P450 family 2 subfamily J member 2)
- C2CD5 (C2 calcium dependent domain containing 5)
- CNOT1 (CCR4-NOT transcription complex subunit 1)
- BCKDK (branched chain keto acid dehydrogenase kinase)
- FRS3 (fibroblast growth factor receptor substrate 3)
- NTRK3 (neurotrophic receptor tyrosine kinase 3)
- PRKAG2 (protein kinase AMP-activated non-catalytic subunit gamma 2)
- COL8A2 (collagen type VIII alpha 2 chain)
- DNAH9 (dynein axonemal heavy chain 9)
- CD4 (CD4 molecule)
- DYNC2LI1 (dynein cytoplasmic 2 light intermediate chain 1)
- AAK1 (AP2 associated kinase 1)
- HSD17B11 (hydroxysteroid 17-beta dehydrogenase 11)
- ADAM10 (ADAM metallopeptidase domain 10)
- ATP11A (ATPase phospholipid transporting 11A)
- ATXN2L (ataxin 2 like)
- TRIM13 (tripartite motif containing 13)
- ANP32A (acidic nuclear phosphoprotein 32 family member A)
- TPM1 (tropomyosin 1)
- CEP72 (centrosomal protein 72)
- CTF1 (cardiotrophin 1)
- C5 (complement C5)
- POLE2 (DNA polymerase epsilon 2, accessory subunit)
- CDH3 (cadherin 3)
- ADCYAP1 (adenylate cyclase activating polypeptide 1)
- CPA4 (carboxypeptidase A4)
- RPA2 (replication protein A2)
- XK (X-linked Kx blood group antigen, Kell and VPS13A binding protein)
- CEP76 (centrosomal protein 76)
- ENSA (endosulfine alpha)
- EPN2 (epsin 2)
- PLS1 (plastin 1)
- IL22RA1 (interleukin 22 receptor subunit alpha 1)
- FSCN1 (fascin actin-bundling protein 1)
- SSBP2 (single stranded DNA binding protein 2)
- CHCHD7 (coiled-coil-helix-coiled-coil-helix domain containing 7)
- PTK2B (protein tyrosine kinase 2 beta)
- RBM15B (RNA binding motif protein 15B)
- GADD45A (growth arrest and DNA damage inducible alpha)
- DNTTIP2 (deoxynucleotidyltransferase terminal interacting protein 2)
- GDI2 (GDP dissociation inhibitor 2)
- GYS1 (glycogen synthase 1)
- ZBTB3 (zinc finger and BTB domain containing 3)
- CCL25 (C-C motif chemokine ligand 25)
- CRY2 (cryptochrome circadian regulator 2)
- ADCY2 (adenylate cyclase 2)
- ACTN2 (actinin alpha 2)
- EPOR (erythropoietin receptor)
- FBXW10B (F-box and WD repeat domain containing 10B)
- CDHR1 (cadherin related family member 1)
- BTF3P11 (basic transcription factor 3 pseudogene 11)
- MNAT1 (MNAT1 component of CDK activating kinase)
- ADH5 (alcohol dehydrogenase 5 (class III), chi polypeptide)
- CD40 (CD40 molecule)
- JUN (Jun proto-oncogene, AP-1 transcription factor subunit)
- DNMT3L (DNA methyltransferase 3 like)
- HEATR1 (HEAT repeat containing 1)
- ZWINT (ZW10 interacting kinetochore protein)
- RASA1 (RAS p21 protein activator 1)
- ASRGL1 (asparaginase and isoaspartyl peptidase 1)
- DRD2 (dopamine receptor D2)
- FPGS (folylpolyglutamate synthase)
- FGA (fibrinogen alpha chain)
- CCDC144A (coiled-coil domain containing 144A)
- NFIB (nuclear factor I B)

Down-regulated or lower (23):
- ABI2 (abl interactor 2)
- ACAA2 (acetyl-CoA acyltransferase 2)
- ADAM17 (ADAM metallopeptidase domain 17)
- ALDOA (aldolase, fructose-bisphosphate A)
- AQP1 (aquaporin 1 (Colton blood group))
- ATP6V0E1 (ATPase H+ transporting V0 subunit e1)
- BBLN (bublin coiled coil protein)
- CCL5 (C-C motif chemokine ligand 5)
- CEP85 (centrosomal protein 85)
- CLEC1B (C-type lectin domain family 1 member B)
- COPZ1 (coat protein complex I subunit zeta 1)
- CORO1A (coronin 1A)
- CRB1 (crumbs cell polarity complex component 1)
- DCAF8 (DDB1 and CUL4 associated factor 8)
- ECEL1 (endothelin converting enzyme like 1)
- EID1 (EP300 interacting inhibitor of differentiation 1)
- FOXM1 (forkhead box M1)
- GPLD1 (glycosylphosphatidylinositol specific phospholipase D1)
- GTF2E2 (general transcription factor IIE subunit 2)
- ITGB4 (integrin subunit beta 4)
- PPWD1 (peptidylprolyl isomerase domain and WD repeat containing 1)
- TUBB6 (tubulin beta 6 class V)
- WASHC3 (WASH complex subunit 3)
